Gene list: Oxcarbazepine-1600 mg/kg in CMC-Rat-Kidney-1d
Species: Rattus norvegicus
Database: Enrichr library DrugMatrix
Set type: genes differentially expressed in rat or human cells and tissues after a compound
Resource: https://ntp.niehs.nih.gov/drugmatrix/

Up-regulated or higher (304):
Abcc4, Abhd14b, Abi1, Acaa1b, Acaa2, Acox1, Acp2, Acsl4, Acsm2, Acy1, Adamtsl4, Add3, Adh1c, Adipor2, Adora3, Agpat1, Agrn, Agxt2, Aifm1, Akr7a3, Apoe, Araf, Arl8a, Atp1b1, Atp5mc3,
Atp6ap2, Atp6v0b, Atp6v1c2, Baat, Bach1, Banf1, Bcr, Bdh2, Bmpr2, Brd2, Bri3, Btbd2, Bzw1, C18h18orf32, C1qbp, Cbx6, Cd63, Cdc42, Ces1c, Chd4, Ciapin1, Cideb, Cisd1, Cisd3, Clcn1,
Clp1, Cnpy3, Coa5, Cox5a, Cp, Cpd, Cpne3, Cpt1a, Crb3, Creg1, Csde1, Ctdsp1, Cth, Ctsl, Ctss, Cxcl12, Cyb5a, Cyp2e1, Cyp4a8, Dab2ip, Dao, Ddc, Ddx6, Degs1, Desi2,
Dgkg, Dock8, Dpp7, Dpys, Dus1l, Dusp2, Dusp3, Eci3, Egln1, Emc3, Epcam, Ephx1, Ephx2, Eps8, Espn, Etnk1, Fat1, Fbln5, Fbxo21, Fcgrt, Fh, Fhl1, Fhl2, Fkbp5, Fmnl1,
Fmo1, Folr1, Furin, G0s2, Gadd45a, Galnt2, Gamt, Gc, Gclc, Gclm, Gda, Gipc2, Glb1, Gldc, Glod5, Glul, Gnb1, Gpx2, Grhpr, Gss, Gsta2, Gstm1, Gsta3, Gstt3, Guk1, Haao,
Hacl1, Hadh, Hadhb, Hand1, Herpud1, Hmga2, Hmox1, Hnrnpu, Hpn, Hrg, Hspa8, Hspb6, Id1, Id2, Id3, Idh3g, Igfbp3, Inhbe, Inmt, Isg20l1, Ivns1abp, Jade1, Jagn1, Kansl2, Kcna2,
Kgd4, Khk, Klf9, Pnp, Kmo, Kmt2b, Kti12, Lamtor1, Larp4b, Ldhb, LOC682217, Ltbp4, Macrod1, Maf, Maf1, Mag, Map3k12, Mcrip2, Med1, Med25, Mgll, Mif, Mmp2, Mrfap1, Mrps25,
Msl2, Mtarc2, Nat8f3, Ndel1, Ndufa3, Ndufaf8, Ndufb11, Ndufb8, Ndufs7, Nedd4, Nherf1, Nipsnap1, Nit1, Nlgn2, Nptxr, Nr1h4, Nr2f2, Ntmt1, Osgin1, P4hb, Pah, Palm2akap2, Papss2, Pbld1, Pcbp4,
Pck1, Pecr, Plpp3, Polr2c, Popdc2, Ppp1cc, Ppp1r1a, Ppp1r1b, Ppp2r1b, Ppp4r3a, Prdx1, Prodh1, Prss8, Psmd11, Psmd3, Psme1, Ptcd3, Ptpa, Ptprj, Pts, Pxmp4, Pyroxd2, Qprt, Rai14, Rap1gap,
Rbpms, Rbpms2, Retsat, Rps10, Rps17, Rps3a, Rps8, Rraga, RT1-Da, Rtl8a, Samm50, Sat2, Scn4a, Sdhb, Selenbp1, Sema6d, Sert1, Sertad1, Sf3b2, Sgta, Shmt2, Slc13a2, Slc17a5, Slc22a18, Slc22a2,
Slc22a5, Slc25a10, Slc25a3, Slc25a33, Slc25a4, Slc25a45, Slc27a2, Slc2a5, Slc37a4, Slc4a4, Slc6a18, Slc7a7, Smagp, Snn, Sod1, Sptbn1, Src, Srrm1, Srsf5, Stt3b, Sumo3, Supt16h, Tacr1, Tceal9, Thada,
Thnsl2, Tmem134, Tmem252, Tmem256, Tmem50a, Tmem50b, Tmem51, Tmlhe, Tns1, Tprg1l, Tpt1, Trappc2, Tsku, Tst, Tubb4b, Txnip, Uap1l1, Ugdh, UGT1A6, Upb1, Uso1, Usp2, Usp5, Utp3, Vps25,
Wbp2, Xylb, Zbtb7a

Down-regulated or lower (296):
Aadat, Abhd17c, Acadl, Acads, Acsl3, Acss2, Actr10, Adhfe1, Adi1, Adss2, Ak3, Akr1a1, Akr1b1, Aldh6a1, Ankrd10, Ankrd13c, Anpep, Anxa5, Apcs, Apoo, Arf4, Arl1, Arl2bp, Arl6ip5, Arl8b,
Aspa, Atp5f1a, Atp5f1c, Atp5f1d, Atp5mc1, Atp5po, Atp6v1f, Babam2, Bckdk, Bend5, Bkgd, Bmal1, Bnip3l, Bsg, Btbd1, C10h5orf15, Calb1, Calm2, Calml4, Camk2n1, Canx, Carhsp1, Cbs, Ccn2, Ccni,
Cd74, Cdc50a, Cdh1, Cela1, Cept1, Chchd3, Chmp5, Chpt1, Churc1, Cib1, Clns1a, Clta, Cltc, Cltrn, Comt, Cops2, Cops6, Cotl1, Cox7b, Cryab, Cs, Ctsh, Cwc27, Cxcl16, Cxxc5,
Cycs, Dcakd, Dcxr, Defb1, Depp1, Dhrs1, Dio1, Dnaaf9, Dnaja2, Dnajc9, Dohh, Dram2, Dstn, Dusp7, Ehhadh, Ei24, Esd, Ethe1, Ezr, Faap24, Fads1, Fahd2a, Flna, Fth1, Fxyd2,
Gatm, Gbe1, Gdi2, Gpx3, Gspt1, Gstp1, Gucy1b2, H1f0, Hao2, Hexa, Hibadh, Hmgn1, Hnrnpf, Hnrnpm, Hprt1, Hsbp1, Hspa4, Hspe1, Ibsp, Igfbp5, Irf2bpl, Itgb1, Kank1, Kdelr2, Klc1,
Klk1b3, Lactb2, Lage3, Lamp1, Lamp2, Lamtor2, Ldhal1, Lgalsl, LOC100910973, LOC302085, LOC690109, Lrp2, Map4k3, Mdh1, Mier1, Mpc1, Mpnd, Mrpl16, Mrpl41, Mrps23, Mrps30, Mrps33, Mrps35, Mrps7, Msrb1,
Mtmr6, Mtx2, Nap1l4, Ncbp1, Ndrg1, Ndufa10l1, Ndufa5, Ndufb10, Ndufb5, Ndufv2, Nek7, Nek9, Nfe2l2, Nfib, Ninj1, Nit2, Nme2, Nr0b2, Nrep, Nudt4, Odc1, Pacc1, Park7, Parp16, Pcbp1,
Pcca, Pccb, Pdia3, Pdrg1, Perp, Pgrmc1, Picalm, Pkig, Plau, Plbd2, Plekhb2, Plod2, Plpbp, Plpp5, Pls3, Pnpla2, Pon2, Ppfibp1, Ppp1r18, Ppp2ca, Ppp2cb, Prph, Psat1, Psma1, Psma4,
Psmd6, Psme2, Psph, Ptpn11, Pxmp2, Rab17, Rab29, Rack1, Ran, Ranbp1, Rbis, Rbm39, Rbp1, Rdh16, Ren, Retreg1, Rfk, Rhoa, Rida, Rnasek, Rnaset2, Rnf130, Rpl10, Rpl10a, Rpl23,
Rpl29, Rpl6, Rps11, Rps15, Rps19, Rps20, Rps6, Rpsa, Rrp7a, S100a16, S100a4, Sdcbp, Sdf4, Secisbp2l, Selenof, Selenop, Sephs2, Skap2, Slc22a1, Slc22a12, Slc35b3, Slc38a2, Slc3a1, Slc6a8, Slc7a12,
Smad5, Snrnp27, Snrpb, Snw1, Son, Sorbs1, Sostdc1, Sparc, Spp1, Spp2, Srrm2, Ssr2, Stmn1, Stx7, Sub1, Sult1c2a, Swi5, Sypl1, Tagln, Tagln2, Tceal8, Tcp1, Tff3, Tgm2, Tgoln2,
Tmem14c, Tmem183a, Tnfsf12, Tpcn1, Tpm4, Trir, Tubb5, Txndc15, Uba2, Ubl3, Umod, Uqcrc2, Uqcrh, Urod, Vegfa, Vkorc1, Washc3, Wsb2, Ybx3, Zfand6, Zfp36l1
